Set: CPC015 MCF7 24H-erythrosine sodium-10.0
Species: Homo sapiens
Database: Enrichr library LINCS L1000 Chem Pert
Set type: genes differentially expressed after treatment with a drug or compound
Resource: https://clue.io/

Up-regulated or higher (26):
NBR1 KHDRBS3 ABCA6 PPP1R14B FSD1 KAT7 AGL PRY ADCY2 RFX1 CARTPT IL16 MAP2K2 PRPF18 ADA DSG2 CTRB2 ARHGAP22 ITPK1 MEIS3P1 SPINK2 LOX ENDOU AAGAB ARHGAP19
NCR3

Down-regulated or lower (43):
ERAL1, FIP1L1, CACNG5, CYP2A6, CGRRF1, UBE3B, DOCK6, COL11A2, APOL5, PFDN6, COX7C, APOL3, STUB1, ERP44, CHD3, BBLN, AGO1, CSNK1A1, EXOC2, HCRTR2, DLG3, CDC14A, DVL1, LILRB3, CDK16,
FKBP14, C1orf115, WASHC3, DCTN3, ESR1, CACNG4, CACNA2D1, FAM186A, FAXDC2, HADH, CHN2, CASKIN2, CASK, EIF6, ELP5, ANKRD12, EPS8L2, ADCY9
